CRCGN017_MCF10A.TP53.M_24H:B09
Homo sapiens, Harmonizome dataset Carcinogenome Chemical Perturbation Carcinogenicity Signatures

5,7-dichloro-4-(4-fluorophenoxy)quinoline 11.43 um perturbation at 24 h in MCF10A.TP53.M (Carcinogenome)

Set type: small molecule perturbation
Association: gene-small molecule perturbation associations by differential expression of gene following small molecule perturbation
Measurement: gene expression by L1000 assay

Increased expression (12):
CCP110 EAPP KLHL21 DYRK3 ZMIZ1 CHN1 HOXA5 PTPRK CTTN ANPEP PDGFA FOXK2

Decreased expression (18):
YME1L1 ANXA2 G3BP1 SH3D19 ABI1 MSMO1 KDM3A CD81 GDI2 MAPKAPK3 POLG2 GCH1 HKDC1 ANKZF1 TLK2 RANBP17 MTPAP PIK3C2B
